# LJP009 PC3 24H-GSK-1059615-1.11

Organism: Homo sapiens
Source: Enrichr library LINCS L1000 Chem Pert
Set type: genes differentially expressed after treatment with a drug or compound
Resource: https://clue.io/

Up-regulated or higher (93):
LEPR, PLXNB2, MAP7, CCN1, IRF9, LBH, BLTP1, TNFRSF21, PDCD4, PDLIM5, TAPBP, AQP1, BHLHE41, ADAM28, SEC31A, P4HTM, FOXO4, IDUA, PAPSS2, FOLR1, FN1, GALC, EIF2AK2, IRS2, ATP9A,
TGM2, MARCKS, PIK3IP1, LXN, DNAJC6, HMGCS2, CCN2, WIPI1, CDKN1C, COL11A1, TPP1, CCDC92, OPTN, INHBA, GRWD1, CSGALNACT1, RHOBTB3, GABARAPL1, ERBB2, NID2, MAP3K5, GRN, TWIST1, PHF1, BASP1,
IGF1R, ISG15, DSE, KRT19, ALDH6A1, THBS1, PAN2, TNFSF10, RHOV, FLRT2, YIPF3, CDK5RAP3, CYP1B1, CDH11, ITGAV, TSC22D1, SEL1L3, NET1, YPEL5, STXBP2, SLC4A4, CDK19, WNK1, ITGB5, SLC2A10,
SERPINA3, AGR2, DYNLT3, ASNS, UBA7, MAN2B1, HSPG2, EHD2, PDGFC, PRSS23, NR1D2, MXRA5, SKAP2, TFF1, DST, FZD7, BTN3A3, NISCH

Down-regulated or lower (91):
AK4, ALDH3A2, BARD1, BNIP3, C1QBP, CACYBP, CALML3, CALML5, CASP7, CCNE2, CD200, CD320, CDC25A, CDC6, CENPU, CKS2, COPS3, CORO1A, CSTA, CXCL9, CYCS, DEGS1, DTL, ENO1, EPN2,
FABP5, FAR2, FEN1, FOSL1, GGCT, GINS1, GINS2, GPI, H2AX, HOPX, HSPD1, HSPE1, HSPH1, JPT1, KLF4, KRT14, KRT6B, LMNB1, MAGEA12, MCM2, MCM4, MCM6, MKKS, MLLT11, MPZL2,
MREG, MRPL12, MRPL57, MYCBP, NDUFA8, NOP56, NRN1, PAICS, PCLAF, PCNA, PDSS1, PLAC8, POLE2, POLR2I, PSMD12, PSMG1, RAB38, RFC3, RNF138, RRM2, RRS1, S100A8, S100A9, SFN, SHMT1,
SNRPB, SPINK5, SPRR1A, SPRR1B, SRM, SSBP1, SUV39H1, TAGLN2, TFAP2C, TMEM70, TRIP13, TXN, TYMS, TYRP1, UNG, VDAC3
